Organism: Homo sapiens
Source: Enrichr library LINCS L1000 Chem Pert
Set type: genes differentially expressed after treatment with a drug or compound
Resource: https://clue.io/

Up-regulated or higher (56):
DKK3, DYNC2LI1, GP2, PHKB, CDH3, L1CAM, BRWD1, RFC2, NPBWR2, RAC2, NR2F6, CLDN7, NRG1, EPS8, ANKRD36BP2, CCKAR, HCG4, CREB1, GREM2, PLXNA1, ASS1, MAOB, BCR, CPS1-IT1, AKR1B1,
CPS1, CCNH, FAM149B1, AKAP13, PMP22, FDFT1, BBS4, DLEC1, PKLR, RAP1GAP, CYP2A7, CDHR1, XPNPEP2, CENPN, ARID5B, GUCY1B1, PPP2R5D, DHRS7, ARRB2, CERS4, TNFRSF21, FGA, ALDH18A1, C5, BAHCC1,
XBP1, IFNA2, CRBN, PNLIPRP2, ITGB3, HDC

Down-regulated or lower (58):
ACKR4, APRT, ARID4B, ASGR2, ATP6V0A1, ATP6V1D, ATP8B2, AURKA, BATF, BRCA2, CHERP, COL4A1, COMMD8, CPOX, CTSD, DAG1, DDR1, DOCK9, DSG2, DYNC1LI2, ETV5, FASTKD5, FKBP1A, FOSL1, GINS3,
H2BC8, HOXD10, HSPH1, HUNK, HUS1, IGF1R, IGHM, INPP5B, KDM3A, MELK, NCK1, NRXN2, PATJ, PBX1, PCLAF, PGAM1, PIK3R3, PMEPA1, PPP2R3C, PVALB, RAB31, RB1, RBKS, RBM6, RPA3,
SLC35F2, STMN1, TALDO1, TANC2, TARBP1, TRAM2, TUBB6, UBE3C

Gene list: CPC001 HCC515 6H-rottlerin ncgc00025228-11-10.0
